Fluvoxamine (maleate)_LS 180
Homo sapiens, Harmonizome dataset Tahoe Therapeutics Tahoe 100M Perturbation Atlas

Fluvoxamine (maleate) perturbation in LS 180 cell line (Tahoe Therapeutics)

Set type: drug perturbation
Association: gene-drug perturbation associations by differential expression of gene following drug perturbation
Measurement: gene expression by RNA-seq

Increased expression (100):
SLC12A2, HSP90AA1, CEMIP, LMO7, SPTBN1, EXT1, FAT1, ONECUT3, KLF5, CD55, MT2A, RPS12, RPL26, CD44, H1-0, ASPH, HSPA8, PTPRK, PPP3CA, PRELID2, SRRM2, HNRNPH1, NPM1, PDZD8, HIVEP2,
DYNC1H1, GMDS, CRIM1, ALCAM, CEMIP2, RPS3, GAREM1, PARD3B, FTH1, AHNAK, B2M, HNRNPU, SLCO1B3, NEBL, HNRNPA2B1, LURAP1L, RPS2, PRRC2C, TTC3, PSD3, PTMA, SON, RRBP1, NKD1, DSPP,
CCSER1, FHIT, HSPA5, DUSP16, POF1B, DDX5, ATP1B1, AFDN, RPL12, PPP6R3, FOXP1, ADGRV1, EGFR, RPS19, GOLGB1, MYL6, EPB41L2, ATP2B1, MUC13, PDE10A, NAP1L1, SMAD2, EIF4B, CLCN3, APP,
CLIC1, MYO1E, SIPA1L2, CCNL2, MYH9, AFF1, CYP3A5, INTS6, TMTC2, SFTPA2, CADPS2, MACF1, RPL18, CTBP2, HSP90B1, USP9X, PDIA4, ZSWIM6, TRAPPC9, TACC2, H1-4, CDC42BPA, SQSTM1, FBXL17, EIF4G2

Decreased expression (100):
GAPDH MUC6 PABPC1 NPSR1 MUC5AC ANXA2 GPRC5A RPS6 PHLDA1 P4HA1 FLNB TPM4 NDRG1 POTEF MUC17 TNS4 PIGR S100A6 RBPJ CALB1 PERP ACTG1 CD46 ITGB4 FOSL1
HMGA1 GREB1L ACTN4 EZR LRRFIP1 RPLP0 BCAT1 UBA6 TXNIP LOC112694756 ESYT2 ZNF292 PDIA3 NALF1 GDF15 MDM2 FERMT1 P4HB S100A10 GOLGA4 TNFRSF10B USP3 DEK SETD5 ATP5F1B
HSPD1 IGFBP4 UBC TBL1XR1 TMEM123 LDHA CCNI EIF1 WDR45B RPS25 GCC2 SBF2 ERO1A GNAS SERPINB1 FAM13A KCMF1 MUC5B ABHD2 GRIN2B WASF2 INSIG1 APBB2 SRPK1 PTPN12
EGR1 SEC31A LGALS4 VCL RIN2 EMP1 PPP2R2A EREG TFG VMP1 KRT19 HMGCS1 RPS23 RTN4 RPL34 CDCP1 FNBP1L MLEC PPARG FUT8 EXOC1 SNX9 CYP2S1 SLC35A3 IBTK
